Organism: Homo sapiens
Source: Harmonizome dataset LINCS L1000 CMAP Signatures of Differentially Expressed Genes for Small Molecules
Set type: small molecule perturbation
Association: gene-small molecule associations by differential expression of gene following small molecule perturbation
Measurement: gene expression by L1000 assay

Increased expression (88):
- FILIP1L (filamin A interacting protein 1 like)
- PDZK1IP1 (PDZK1 interacting protein 1)
- MAFF (MAF bZIP transcription factor F)
- GSN (gelsolin)
- SFN (stratifin)
- ATP1B1 (ATPase Na+/K+ transporting subunit beta 1)
- LAPTM4B (lysosomal protein transmembrane 4 beta)
- SLC67A1 (solute carrier family 67 member 1)
- KLF9 (KLF transcription factor 9)
- MT1H (metallothionein 1H)
- PLCB4 (phospholipase C beta 4)
- ITGB5 (integrin subunit beta 5)
- ISG20 (interferon stimulated exonuclease gene 20)
- HOXB7 (homeobox B7)
- NRIP1 (nuclear receptor interacting protein 1)
- GULP1 (GULP PTB domain containing engulfment adaptor 1)
- CCN1 (cellular communication network factor 1)
- GAD1 (glutamate decarboxylase 1)
- MEF2C (myocyte enhancer factor 2C)
- ITGA6 (integrin subunit alpha 6)
- FABP4 (fatty acid binding protein 4)
- TGFBR2 (transforming growth factor beta receptor 2)
- PRNP (prion protein (Kanno blood group))
- NT5E (5'-nucleotidase ecto)
- CD55 (CD55 molecule (Cromer blood group))
- LEF1 (lymphoid enhancer binding factor 1)
- EPHA3 (EPH receptor A3)
- EGR3 (early growth response 3)
- COL11A1 (collagen type XI alpha 1 chain)
- SCNN1A (sodium channel epithelial 1 subunit alpha)
- GALC (galactosylceramidase)
- ELK3 (ETS transcription factor ELK3)
- IKZF1 (IKAROS family zinc finger 1)
- TM4SF1 (transmembrane 4 L six family member 1)
- SMAD3 (SMAD family member 3)
- CLDN3 (claudin 3)
- FHL2 (four and a half LIM domains 2)
- CPM (carboxypeptidase M)
- TPP1 (tripeptidyl peptidase 1)
- AQP3 (aquaporin 3 (Gill blood group))
- AREG (amphiregulin)
- MLPH (melanophilin)
- BBX (BBX high mobility group box domain containing)
- RGS16 (regulator of G protein signaling 16)
- CX3CL1 (C-X3-C motif chemokine ligand 1)
- THBS2 (thrombospondin 2)
- LEPROT (leptin receptor overlapping transcript)
- DUSP6 (dual specificity phosphatase 6)
- SOX9 (SRY-box transcription factor 9)
- CCND1 (cyclin D1)
- DKK4 (dickkopf Wnt signaling pathway inhibitor 4)
- KIZ (kizuna centrosomal protein)
- PRAME (PRAME nuclear receptor transcriptional regulator)
- EAPP (E2F associated phosphoprotein)
- CST1 (cystatin SN)
- ASPN (asporin)
- GPR137B (G protein-coupled receptor 137B)
- EYA1 (EYA transcriptional coactivator and phosphatase 1)
- LGALS8 (galectin 8)
- 1060P11.3
- BTG3 (BTG anti-proliferation factor 3)
- VIM (vimentin)
- CAMK2N1 (calcium/calmodulin dependent protein kinase II inhibitor 1)
- LCN2 (lipocalin 2)
- RPL39L (ribosomal protein L39 like)
- MITF (melanocyte inducing transcription factor)
- LDOC1 (LDOC1 regulator of NFKB signaling)
- TFPI (tissue factor pathway inhibitor)
- LRP10 (LDL receptor related protein 10)
- TMC5 (transmembrane channel like 5)
- TACSTD2 (tumor associated calcium signal transducer 2)
- TNFSF10 (TNF superfamily member 10)
- ANK3 (ankyrin 3)
- ADAM9 (ADAM metallopeptidase domain 9)
- MICAL2 (microtubule associated monooxygenase, calponin and LIM domain containing 2)
- PHLDA1 (pleckstrin homology like domain family A member 1)
- CCN2 (cellular communication network factor 2)
- ACVR1 (activin A receptor type 1)
- IER3 (immediate early response 3)
- CDK19 (cyclin dependent kinase 19)
- CXCL14 (C-X-C motif chemokine ligand 14)
- GZMA (granzyme A)
- AMIGO2 (adhesion molecule with Ig like domain 2)
- GZMB (granzyme B)
- HOPX (HOP homeobox)
- SGCB (sarcoglycan beta)
- GAGE3
- MVP (major vault protein)

Decreased expression (66):
- GATM (glycine amidinotransferase)
- RPIA (ribose 5-phosphate isomerase A)
- ELN (elastin)
- SRSF7 (serine and arginine rich splicing factor 7)
- IMPA2 (inositol monophosphatase 2)
- LMNB1 (lamin B1)
- BIRC5 (baculoviral IAP repeat containing 5)
- IGFBP5 (insulin like growth factor binding protein 5)
- ENPP2 (ectonucleotide pyrophosphatase/phosphodiesterase 2)
- AKR1C3 (aldo-keto reductase family 1 member C3)
- NRCAM (neuronal cell adhesion molecule)
- BID (BH3 interacting domain death agonist)
- ID1 (inhibitor of DNA binding 1)
- ANXA6 (annexin A6)
- NR2F1 (nuclear receptor subfamily 2 group F member 1)
- CA2 (carbonic anhydrase 2)
- HMOX1 (heme oxygenase 1)
- PHGDH (phosphoglycerate dehydrogenase)
- IFI44 (interferon induced protein 44)
- SKP2 (S-phase kinase associated protein 2)
- HBB (hemoglobin subunit beta)
- CLC (Charcot-Leyden crystal galectin)
- HSDL2 (hydroxysteroid dehydrogenase like 2)
- UCHL1 (ubiquitin C-terminal hydrolase L1)
- DHRS2 (dehydrogenase/reductase 2)
- CTSZ (cathepsin Z)
- NCK1 (NCK adaptor protein 1)
- SCD (stearoyl-CoA desaturase)
- CXCL8 (C-X-C motif chemokine ligand 8)
- MYLK (myosin light chain kinase)
- CCNA2 (cyclin A2)
- IGKC (immunoglobulin kappa constant)
- KAZN (kazrin, periplakin interacting protein)
- ID3 (inhibitor of DNA binding 3)
- SYBU (syntabulin)
- AKR1B10 (aldo-keto reductase family 1 member B10)
- RIDA (reactive intermediate imine deaminase A)
- CPA3 (carboxypeptidase A3)
- RFC5 (replication factor C subunit 5)
- FABP5 (fatty acid binding protein 5)
- C1S (complement C1s)
- TSPAN7 (tetraspanin 7)
- GLUL (glutamate-ammonia ligase)
- PMM2 (phosphomannomutase 2)
- ALOX5 (arachidonate 5-lipoxygenase)
- MCAM (melanoma cell adhesion molecule)
- C1R (complement C1r)
- UGDH (UDP-glucose 6-dehydrogenase)
- GRWD1 (glutamate rich WD repeat containing 1)
- HACD3 (3-hydroxyacyl-CoA dehydratase 3)
- SRSF3 (serine and arginine rich splicing factor 3)
- DBI (diazepam binding inhibitor, acyl-CoA binding protein)
- AKR1C2 (aldo-keto reductase family 1 member C2)
- CORO1A (coronin 1A)
- SPINK1 (serine peptidase inhibitor Kazal type 1)
- ASS1 (argininosuccinate synthase 1)
- IFIT1 (interferon induced protein with tetratricopeptide repeats 1)
- TMT1A (thiol methyltransferase 1A)
- PXMP2 (peroxisomal membrane protein 2)
- HNRNPA0 (heterogeneous nuclear ribonucleoprotein A0)
- PTN (pleiotrophin)
- HMGCS2 (3-hydroxy-3-methylglutaryl-CoA synthase 2)
- GRIA2 (glutamate ionotropic receptor AMPA type subunit 2)
- HMGCS1 (3-hydroxy-3-methylglutaryl-CoA synthase 1)
- DDIT4 (DNA damage inducible transcript 4)
- JADE2 (jade family PHD finger 2)

Gene list: BRD-K94012289_OSI-027_HEPG2_24_h_0.37_um
